Gene list: IPO13
Species: Homo sapiens
Database: Harmonizome dataset CM4AI KOLF21J CRISPRi Gene Perturbation Atlas
Description: importin 13. This gene encodes a member of the importin-beta family of nuclear transport proteins. The encoded protein mediates the import of specific cargo proteins from the cytoplasm to the nucleus and is dependent on the Ras-related nuclear protein-GTPase system. The encoded protein is also involved in nuclear export of the eukaryotic translation initiation factor 1A.[provided by RefSeq, Mar 2009] (NCBI Entrez Gene Database, 9670)
Set type: gene perturbation
Association: gene-gene perturbation associations by differential expression of gene A following perturbation of gene B
Measurement: gene expression by RNA-seq

Increased expression (670):
SLC1A6, DCUN1D2, RASGRP2, TEC, ODF2, KIF26A, DUS4L, PAQR4, CIPC, LAMC1, ZNF777, GEMIN7, ACAD10, CACNA1H, KLHDC7A, CFAP61, ZNF230, GPCPD1, ZNF606, COPS5, COL1A2, HEXIM1, PRDM14, ZCCHC14, ERMAP,
CFAP36, PRKAG1, FAM174B, CALCRL, NHERF2, AKAP10, LRRC42, ELF4, NR1H3, STK17A, ARAP3, PRMT8, SLFNL1, ARNT2, CCDC93, FAM120C, PCIF1, MCTP2, CSAD, PEX5, IFT74, COL21A1, TRIM14, EIF4E3, BAHD1,
PLD2, PDGFC, TRIM6, FAXC, GALNT3, PPIP5K1, KCNIP4, HMGXB4, USP16, ILKAP, CHIC1, YJU2B, SGTB, TMEM223, DAZAP1, AKIRIN2, CRLS1, EHD4, RMI1, TMEM200C, ACTR5, DAAM2, ZNF667, SPINK5, LONRF2,
GTPBP2, STX4, PNMA3, C17orf58, CNTNAP3, USP27X, BACE1, WNT3A, TMEM243, OCEL1, RGS7BP, ZNF692, RPGR, ZNF668, TPCN2, LACC1, IKZF1, ATG101, RNH1, SACK1H, CHD1L, C6orf120, TCEAL7, CILP2, ZBTB6,
MAP2K7, SPTB, RNF217, INTS5, ROBO3, KATNB1, ACAT1, ERV3-1, PSTK, PRMT7, EDEM2, GCDH, MN1, SHD, MOCS3, RHOQ, IKBKE, RCL1, RAB9A, TRIM35, ARHGEF16, PGAP3, JDP2, PGAP2, ZSCAN20,
SFXN4, EML5, CLEC11A, ZNF710, SH3RF2, HNRNPA1L2, CYP2U1, NOL6, PSENEN, DNASE2, SIRT4, ARHGEF19, MITD1, TRPV4, RGL2, TRIM77, CA8, OGN, ADAMTSL1, C19orf33, PLEKHB1, GPR22, SIRT5, TNS1, RABL2B,
SMIM10L2B, BCS1L, CCDC69, SLC25A46, SBNO2, FAM89A, PQBP1, AFMID, IQCC, LEPR, QPCTL, ZBTB38, PLK2, DUSP12, ZNF800, FN3KRP, KIAA0930, CACNA1D, CA10, DDR2, KCNJ1, CA11, FASTKD4, FN3K, ERMARD,
AIFM2, IL17RC, G6PD, RWDD3, ZBTB22, ZNF585A, ANO9, ANO1, GRID1, SLC2A8, STX1B, STX19, DPP4, STMN2, ELOVL1, HEY2, EDARADD, ZNF227, ALX3, GRAMD4, DPY19L2, ATG3, USP40, SYT11, NDN,
TRMT1L, TMEM170B, WDSUB1, FASTKD2, FASTKD3, KCND1, ZNF446, ZNF440, MYPN, GCA, GCK, NBPF11, WDR62, IFNGR1, FKBP2, RCAN2, STUM, BBLN, DNAAF11, CFAP418, PLPPR5, ODAD4, FHIP1B, LYSET, H2BW2,
SELENOV, H3C12, SPDYE21, GREP1, DRC3, DRC5, DRC11, RIGI, STIMATE, YPEL3, MEGF11, C6orf47, SLC7A10, BORCS7, TIMM29, GET1, CZIB, CASTOR2, HEXD, REXO5, CCDC32, KAT14, TEDC2, MICOS13, EEF1AKMT4,
SPMIP5, RFT1, HINT3, E2F8, ZNF430, REDIC1, CAPN10, IL15RA, LRFN2, PTGFRN, GGT1, IRF6, TRIM61, FOSL1, TAF6L, ZSWIM3, KCNG1, OR8D4, ZDHHC19, PCOLCE, CYB5R1, CYB5R5, MEI4, FAM32A, MBNL3,
SRR, PIGQ, ZNF572, GPR3, LTC4S, PET117, RNF157, TAS2R4, CDK5RAP1, ZNF92, DPF3, GLYCTK, GAS1, CEP57L1, ST3GAL1, MON1A, RBM43, ABHD10, OPN3, TEX2, ITPRIP, C15orf40, MGLL, TOE1, PNPLA2,
THSD7A, GDF5, GYG1, COASY, THOC5, DLC1, RTKN, HCN3, VASH1, NT5C3B, ZNF630, ZNF573, RPH3AL, SMIM10L2A, NAA38, SLC45A3, PRRT1, PLEKHD1, ERVH48-1, C2orf69, TMEM179, GSN, TUBA4A, CBX4, LEPROT,
ZNF783, ZNF787, UBE3B, HSPA14, STAMBPL1, AHR, ICAM3, EVA1A, PALM, TBC1D10B, DSCC1, PRSS3, DLL3, CDHR2, METRN, ERCC1, DOCK11, ITSN2, AFAP1L2, CPA2, SH2D4B, SPATA1, SIGIRR, SERINC2, DCAF4,
DVL3, NKX1-2, ZNF625, MRPS18B, SYNE4, ULK3, COPS7A, OGDH, FLVCR2, TFAP2E, REC8, UBE2D4, MBOAT1, MRPL49, FHAD1, MRPS22, HS3ST2, TTYH1, DOC2A, OR3A2, GRIA3, KCNK5, ZNF133, TGFA, OXGR1,
ANKAR, BCL6B, ZNF700, DENND4A, PHLDA1, RBMXL1, RHEBL1, CHFR, CSF2RA, ZSCAN2, OCRL, ARHGAP27, ONECUT2, ATP6V1E2, CPEB4, WDR19, RGS9, GTF2H2, SCN1A, OSTM1, FUT2, CTSH, ZIM3, MYO15A, PRPH2,
RNF208, ZNF75D, KBTBD7, RASL11B, DHRS11, KLHL15, PTPN18, ENTPD6, LRRC27, FTCDNL1, LMBR1L, ZNF837, ZNF300, USE1, ACACB, FAM149A, HGSNAT, NAT1, EAF2, ALG6, TF, SLC4A4, ITGB4, RNF123, DDX25,
CALB1, DENND1C, DENND1B, BAP1, KIAA0753, SOD3, VWA1, C15orf61, MAPK4, FOXRED2, CCDC181, TMEM138, C8orf88, WBP2, SPTY2D1, MAOA, UVSSA, ZYG11A, ZNF274, KCNV2, PRR36, ANTXR2, TEAD3, PLEKHF1, ARFRP1,
CYP27A1, TEX15, KHDC1, NIF3L1, OMD, FAM81A, CD38, NOS1, RHAG, ITPKB, MED8, DBP, CTDSP1, PSTPIP1, CD83, ZFP37, TLCD1, DAZAP2, GK, STARD10, TMEM222, RHOC, PUS3, RHOH, RCN3,
ZBTB3, FGF11, KCNJ11, CRELD2, CKMT1A, KCNH1, ATP6V1C2, INPP5A, HRAS, VPS37D, CDCP2, ANXA4, ZNF165, CAMK2N2, PGM2, NTNG1, AMDHD2, FAM171B, MYCL, EPPK1, PRIMA1, TJAP1, ZNF821, ZNF829, UROS,
GABRG2, SLC35E4, PAPSS2, PPP1R12C, TSPAN18, VEGFB, ZNF169, DGKK, PIP4K2C, C1orf122, DGKQ, SACK1F, IDH3G, C4orf51, EMC9, TOPAZ1, MT1G, AKTIP, TMEM39B, ANKRD40, B4GALT7, TMEM182, ALG9, ANKRD46, ZNF674,
AARS2, RABL3, TIGAR, CCDC82, FAM53A, MME, ANKRD35, AMFR, SCPEP1, TYK2, MAPK12, ZNF212, ZNF569, PFKFB3, SETD4, B4GAT1, SLCO6A1, MTHFSD, GOLM1, RNF19A, SH3BP5, ZNF438, MRPL58, TSR3, LACTB,
PKN3, NLGN2, MPC2, CD164, NAP1L4, CHRDL1, ZNF613, DOP1B, TPRA1, PTGR2, YBX2, MCTP1, DERA, RAB11FIP3, MRPL45, SRFBP1, IDH3B, BAG1, CCDC150, RNF150, CEP70, TSPAN4, PCF11, GPHRB, CHPF,
CAP2, FBXO34, SMG7, FZD7, DNAJC10, TOP2B, RPL18, IQGAP1, ACTB, DNTTIP1, MIS18BP1, CHAF1A, ANKRD27, SERP1, TGIF1, YTHDF3, UGT3A2, BAK1, BLACAT1, PPIF, TENM2, FHOD3, GSDMD, ZNF2, SLC35F2,
SDHAF4, ACTN3, SHFL, GLIPR2, CCN2, ATAD3B, CDO1, JMJD8, NDRG3, AMACR, NELFB, ING3, MAPK3, HECTD3, ATAD1, INF2, PDE10A, AIMP2, TXNRD1, PCDH18, LSG1, SLC29A3, PDE5A, TOR3A, IRF1,
NOMO2, RGS3, CCDC12, LRRC58, ZBTB26, EPHA7, TSC22D1, SHISA9, TM4SF18, SHKBP1, METTL4, PCSK6, SEC24A, UBE2J1, TUBG1, PLPP5, TAFAZZIN, TCEAL3, ARIH2, COL11A1, OSER1, ZNF410, TTC7B, GPN2, NINJ1,
RIDA, GALM, HAPLN4, NODAL, SLC35B1, HELB, CRAMP1, ING4, LINGO1, EFNA4, SNX16, PPP2R5E, TMEM108, GPR176, TMTC2, SLC38A2, EPC2, NECTIN1, PAIP1, WDR1

Decreased expression (261):
DNM1, SORD, ASPH, PGP, BIN1, HMGXB3, MAPRE3, ASF1A, NFS1, HOMER3, AP4S1, TMEM150A, ELMO1, GCLM, EVA1C, CYP27C1, CNTN1, SPIRE2, LSM14B, ZRANB1, C21orf58, ZNF850, CCDC117, AIP, ARHGAP23,
CREM, ATG13, NTAN1, ANXA6, PKN1, TBC1D8B, KLHL20, SPIN3, DBNDD2, FAM199X, XPA, KDM5C, TUBD1, TTC32, C1RL, HADHB, PLEKHJ1, TBCEL, IRF2BP2, CMBL, SNAP23, FRA10AC1, RBM5, ANKS3, PPP4R4,
CHIC2, METAP1D, ZDHHC24, PIM1, MAP1S, MAPKAPK2, BCL11B, ZNF143, STON1, POP7, SYT12, RRP1, PIP5K1B, TSPAN7, RGMA, RSBN1L, ANO4, NFASC, C2CD3, LIAS, BRSK2, SEC61A2, BLTP3A, ZIC3, RAB11FIP2,
ECH1, SRD5A1, SLC29A2, STAMBP, CDS2, ZYG11B, PHF7, COQ4, DENND2A, PTPN11, POLQ, ARF6, ZNF618, SEC62, SLC31A1, PLD5, BRIX1, RAB31, RNF145, WASL, HSF2BP, MYH14, PARVB, IQCK, PRKAB2,
TAGLN2, PPIL2, ICA1, KANSL2, COLEC12, ZNF202, CISD1, IRS4, NBPF12, KMT2B, ELK4, NUDT4, CCDC102B, CEP85L, ATP9B, HIF1AN, TPX2, ADAMTS12, SAR1B, ZNF138, SMIM19, MGAT1, LRAT, FOXRED1, ASTN1,
ARL6IP5, VAV2, EPB41L4A, THOP1, CEBPG, GNG7, CHMP5, RASGEF1A, IFT81, HOOK2, RNF115, MAFG, NOL9, NAA50, MARK1, NEK7, PTPRM, THOC1, SLC16A10, STON2, LRRC69, RNF170, FHDC1, CCNT1, TMEM192,
PRKD2, CDK9, UNC5B, KDM4B, HPDL, TMEM161B, STARD3, COG6, KLF12, E2F4, MFN1, ARHGEF7, SC5D, CPNE3, MCL1, SLC6A6, PPM1D, PRPS1, ZSWIM7, RSU1, PDPN, LAGE3, CEP112, RLF, SLC7A5,
PEAK1, CENPF, SCAF8, ARHGAP26, SLC7A11, AFF2, GAB2, NGRN, SYNE2, EP300, ATF7, VAV3, ACSS3, WASF1, CCDC112, WDR3, CDON, MCMBP, POLR3D, PRRC2A, ALCAM, KNTC1, GTF3C3, CEP350, UFM1,
SEC31A, XNDC1N, LAMA3, RNF187, PCK2, OPTN, ST3GAL3, PTN, WWC3, PIK3R4, HIRIP3, CENPE, ZNF286A, DNER, UBR7, LMNA, HSD17B10, METTL17, FNTA, PXDNL, LMF1, ELL2, SH3BP2, INSIG1, TCEAL2,
HJURP, IGDCC4, LDB2, METTL2A, TOPORS, INTS3, KCNN2, TDP1, PREP, SLC75A1, SLC18A2, NDUFS7, PHLDB2, AKAP17A, AIRIM, KIF4A, CIAO2A, HLA-C, PAFAH1B3, TRAM1, STAP2, SIGMAR1, JAM3, RPE, MORC2,
SOX11, FN1, CLYBL, BLVRB, FLNB, TNFRSF10B, MPPE1, BTG3, SLC1A1, ATP9A, CDV3
